Set: BRD-K64157027_ZD 2079 hydrochloride_HA1E_6.0_h_10.0_um
Species: Homo sapiens
Database: Harmonizome dataset LINCS L1000 CMAP Signatures of Differentially Expressed Genes for Small Molecules
Set type: small molecule perturbation
Association: gene-small molecule associations by differential expression of gene following small molecule perturbation
Measurement: gene expression by L1000 assay

Increased expression (91):
- GUCY1A1 (guanylate cyclase 1 soluble subunit alpha 1)
- IGLJ3 (immunoglobulin lambda joining 3)
- PEG10 (paternally expressed 10)
- TDO2 (tryptophan 2,3-dioxygenase)
- EREG (epiregulin)
- ADM (adrenomedullin)
- CRABP2 (cellular retinoic acid binding protein 2)
- HLA-DQA1 (major histocompatibility complex, class II, DQ alpha 1)
- H1-2 (H1.2 linker histone, cluster member)
- TP53I3 (tumor protein p53 inducible protein 3)
- IGLL3P (immunoglobulin lambda like polypeptide 3, pseudogene)
- HLA-DQB1 (major histocompatibility complex, class II, DQ beta 1)
- VTCN1 (V-set domain containing T cell activation inhibitor 1)
- AREG (amphiregulin)
- CRABP1 (cellular retinoic acid binding protein 1)
- MEIS2 (Meis homeobox 2)
- ARL4C (ARF like GTPase 4C)
- GBP1 (guanylate binding protein 1)
- THY1 (Thy-1 cell surface antigen)
- ARHGDIB (Rho GDP dissociation inhibitor beta)
- CHI3L1 (chitinase 3 like 1)
- FILIP1L (filamin A interacting protein 1 like)
- FKBP4 (FKBP prolyl isomerase 4)
- COXFA4L2 (cytochrome c oxidase hypoxia associated subunit FA4L2)
- DNMT3A (DNA methyltransferase 3 alpha)
- ALOX5AP (arachidonate 5-lipoxygenase activating protein)
- GUSBP11 (GUSB pseudogene 11)
- EVI2A (ecotropic viral integration site 2A)
- RARRES2 (retinoic acid receptor responder 2)
- CDH1 (cadherin 1)
- RGCC (regulator of cell cycle)
- IGLV2-23 (immunoglobulin lambda variable 2-23)
- NCF2 (neutrophil cytosolic factor 2)
- PTGS1 (prostaglandin-endoperoxide synthase 1)
- IGL (immunoglobulin lambda locus)
- EPAS1 (endothelial PAS domain protein 1)
- NVL (nuclear VCP like)
- EGFL6 (EGF like domain multiple 6)
- AZGP1 (alpha-2-glycoprotein 1, zinc-binding)
- PDLIM3 (PDZ and LIM domain 3)
- PDE4B (phosphodiesterase 4B)
- RFTN1 (raftlin, lipid raft linker 1)
- CD40 (CD40 molecule)
- GPNMB (glycoprotein nmb)
- TMEM158 (transmembrane protein 158)
- NUPR1 (nuclear protein 1, transcriptional regulator)
- CCNA1 (cyclin A1)
- INHBB (inhibin subunit beta B)
- CLDN3 (claudin 3)
- VEGFA (vascular endothelial growth factor A)
- MMP9 (matrix metallopeptidase 9)
- IGKV4-1 (immunoglobulin kappa variable 4-1)
- DENND1B (DENN domain containing 1B)
- JCHAIN (joining chain of multimeric IgA and IgM)
- H2BC5 (H2B clustered histone 5)
- MYBL1 (MYB proto-oncogene like 1)
- CALD1 (caldesmon 1)
- CPE (carboxypeptidase E)
- PLA2G4A (phospholipase A2 group IVA)
- PBX3 (PBX homeobox 3)
- CXCL10 (C-X-C motif chemokine ligand 10)
- CADM1 (cell adhesion molecule 1)
- PRR15L (proline rich 15 like)
- EXPH5 (exophilin 5)
- CHN1 (chimerin 1)
- BLNK (B cell linker)
- CXCL9 (C-X-C motif chemokine ligand 9)
- CA12 (carbonic anhydrase 12)
- ALOX5 (arachidonate 5-lipoxygenase)
- MDK (midkine)
- LAPTM5 (lysosomal protein transmembrane 5)
- SDC1 (syndecan 1)
- CA2 (carbonic anhydrase 2)
- RGS1 (regulator of G protein signaling 1)
- RPS4Y1 (ribosomal protein S4 Y-linked 1)
- GABRE (gamma-aminobutyric acid type A receptor subunit epsilon)
- FGFR2 (fibroblast growth factor receptor 2)
- TRIM2 (tripartite motif containing 2)
- POSTN (periostin)
- TRIB3 (tribbles pseudokinase 3)
- NMU (neuromedin U)
- CD24 (CD24 molecule)
- CAV1 (caveolin 1)
- SAMSN1 (SAM domain, SH3 domain and nuclear localization signals 1)
- IPO13 (importin 13)
- TFAP2A (transcription factor AP-2 alpha)
- KRT81 (keratin 81)
- ARHGAP29 (Rho GTPase activating protein 29)
- SNAI2 (snail family transcriptional repressor 2)
- SRGN (serglycin)
- 1060P11.3

Decreased expression (45):
- ABHD2 (abhydrolase domain containing 2, acylglycerol lipase)
- AKAP12 (A-kinase anchoring protein 12)
- AKR1C3 (aldo-keto reductase family 1 member C3)
- ANXA5 (annexin A5)
- APOD (apolipoprotein D)
- ASCL1 (achaete-scute family bHLH transcription factor 1)
- CD59 (CD59 molecule (CD59 blood group))
- CDH2 (cadherin 2)
- CHPT1 (choline phosphotransferase 1)
- CIAPIN1 (cytokine induced apoptosis inhibitor 1)
- COL9A3 (collagen type IX alpha 3 chain)
- CPVL (carboxypeptidase vitellogenic like)
- CST3 (cystatin C)
- DDX17 (DEAD-box helicase 17)
- EIF5 (eukaryotic translation initiation factor 5)
- FBXL12 (F-box and leucine rich repeat protein 12)
- FOLR1 (folate receptor alpha)
- GLDC (glycine decarboxylase)
- IL6ST (interleukin 6 cytokine family signal transducer)
- IMPA2 (inositol monophosphatase 2)
- KPNB1 (karyopherin subunit beta 1)
- LAMC1 (laminin subunit gamma 1)
- LTBP3 (latent transforming growth factor beta binding protein 3)
- MCUR1 (mitochondrial calcium uniporter regulator 1)
- NOTCH2NLA (notch 2 N-terminal like A)
- OLFM1 (olfactomedin 1)
- PLEKHB1 (pleckstrin homology domain containing B1)
- PMS2P3 (PMS1 homolog 2, mismatch repair system component pseudogene 3)
- PURA (purine rich element binding protein A)
- QKI (QKI, KH domain containing RNA binding)
- RETREG1 (reticulophagy regulator 1)
- SERPINF1 (serpin family F member 1)
- SLC25A36 (solute carrier family 25 member 36)
- SLC27A2 (solute carrier family 27 member 2)
- STOM (stomatin)
- TCF7 (transcription factor 7)
- TCIM (transcriptional and immune response regulator)
- TESC (tescalcin)
- TFF3 (trefoil factor 3)
- TGFBR2 (transforming growth factor beta receptor 2)
- TGFBR3 (transforming growth factor beta receptor 3)
- TNFRSF10B (TNF receptor superfamily member 10b)
- TSPAN8 (tetraspanin 8)
- TXNDC9 (thioredoxin domain containing 9)
- UGCG (UDP-glucose ceramide glucosyltransferase)
